Set: Genes Down-Regulated In HD Grade 4 Markers In Human Caudate Nucleus (HG-U133B) GSE3790
Species: Homo sapiens
Database: Enrichr library HDSigDB Human 2021
Study: GSE3790
Set type: gene signatures collected for Huntington's disease research
Resource: https://www.hdinhd.org/

Genes (187):
ACAP3, ADAM23, ADCY5, AGAP2, ANKH, ANKS1B, AP1M1, AP2A1, APBA1, APOOL, ARHGAP20, ARHGEF7, ASB6, ASPHD2, ASPNAT, B4GALNT4, BCL11B, BHLHE23, BRSK2, C1QTNF4, CACNA1C, CACNA1E, CCDC3, CDK6, CELF4,
CELF5, CFAP410, CHRM1, CHRNB2, CLIP3, CNTNAP3, CNTNAP3B, CNTNAP3C, CPLX1, CPNE5, CTXN1, CYTH3, DAB2IP, DACH2, DAGLB, DCAF12L1, DCAF12L2, DENND6B, DGAT2, DGKZ, DIS3L2, DNAJC5, DOK6, DPY19L2, DPY19L2P1,
DPY19L2P2, DSCAML1, DUSP8, EFR3B, EIF4E3, ELAPOR1, EPB41L4B, ERICH3, FBLL1, FBXL16, FBXL18, FBXO16, FHDC1, FIZ1, FKBP11, FKRP, FLT4, FOXP1, GFM2, GLYCTK, GOLT1A, HID1, IGFBPL1, IGSF9B, INF2,
INSYN1, KCNH3, KCNIP2, KCNK4, KIF5A, KIFC2, LHFPL4, LPCAT4, LRATD1, LRRC7, LRRC73, LRRTM1, MAGEE1, MARCHF4, MBD6, MGAT4A, MIR4435-2HG, MLLT1, MOB3B, MTA3, MYPOP, MZT1, NBAS, NCDN, NCS1,
NDUFA10, NETO1, NETO2, NLGN2, NUDT14, OBSCN, ONECUT2, PACS1, PANX2, PCDHAC2, PDZD4, PITPNM2, PLPPR5, PLXNA2, PNKD, PPARGC1B, PPP1R9B, PRKCG, PRRT1, PTPN23, PTPN5, PWWP2B, RAB11FIP4, RABL6, RAI1,
RASD2, RASL10B, RBFOX3, RELCH, REM2, REPIN1, REXO1, RIPOR1, RNF123, RPS6KA6, RSPO4, SAMD4B, SCAMP4, SCN8A, SCRT1, SEMA6B, SEZ6L2, SFPQ, SH2D5, SHANK3, SHISA7, SHISA9, SLC32A1, SLC35F3, SOWAHA,
SPATC1L, SPTBN4, ST7L, STAU2, STX1B, SULF2, SUSD4, SVIP, SYNGAP1, SYNPO, SYT3, SYT7, TATDN3, TBCD, TIAM2, TLE4, TMEM204, TMEM229B, TMEM63C, TMTC1, TPBGL, TRNP1, TTBK1, TTC9B, TTYH3,
UBE2T, WIPF3, WNK2, YJEFN3, YPEL1, ZBTB45, ZC3H12B, ZC3H18, ZDHHC23, ZFYVE28, ZNF777, ZNRF1
